# GPR112 knockdown 96h A375

Organism: Homo sapiens
Source: Enrichr library L1000 Kinase and GPCR Perturbations
Set type: genes differentially expressed after knockdown, knockout, mutation or overexpression of the named gene
Resource: https://clue.io/

Up-regulated or higher (300):
ACTL6A, ACTL7A, ADAM20, ADARB2, ADCYAP1R1, ADRA1D, AFDN, AKAP13, ALDH4A1, ANKRD34C, ANP32A-IT1, AP1G1, AQP4, ARHGAP22, ARPIN, ART1, ASMT, ATF6B, ATF7, ATP2B3, ATXN3L, AVPR2, BAIAP2L2, BTC, BTK,
BTRC, C1orf35, C22orf46P, C8ORF60, C9ORF38, CAB39L, CBARP, CCDC90B, CCNP, CD180, CD244, CD300C, CEBPG, CEP152, CEP164, CHAT, CHD5, CHM, CHRNA10, CIITA, CLDN11, COL19A1, COQ3, COX6A2, CPNE6,
CSNK1A1, CTAGE1, CTSE, DCAKD, DCC, DCHS1, DDR1-DT, DDX43, DDX49, DHX34, DNPH1, DNTTIP2, DOK2, DONSON, DUS2, DUSP26, E2F2, E2F3, EID1, EIF3J, ELOVL4, ELOVL5, EPCAM, EPS15L1, ERAP1,
EVI2A, FAM182B, FAM193A, FAM224A, FAM76A, FBP1, FBXL18, FBXO24, FBXW2, FGF22, FIP1L1, FKBP4, FMO5, FN3K, FOXJ1, FTSJ3, FZD8, GABBR2, GAD1, GAGE1, GART, GBX1, GCNT4, GJB3, GLA,
GNL3LP1, GPATCH4, GPR52, GPR75, GRPR, GYPE, H1-10, H2BC10, HEMK2, HLA-DOA, HLA-DRB4, HOXB5, HOXD9, HP1BP3, HPX, HSF2BP, HTRA2, ID3, IDUA, IFNA1, IFNA2, IFT27, IGHA1, IL12B, IL5,
IREB2, IRF5, ITGB1BP2, KATNIP, KCNJ1, KCNJ4, KCNK13, KLHL1, KRT12, LAMA4, LAMC2, LDB3, LOC100131510, LOC100134713, LOC100287483, LOC100294145, LOC100505960, LOC100507164, LOC100507630, LOC155060, LOC646934, LOC92249, LRRC14, LTC4S, LYL1,
LZTS1, MBL1P, MC3R, MED17, MED31, MGAT5, MLNR, MMP12, MPL, MRPS18A, MSH2, MTHFR, MUC5B, MYO15B, N4BP2L2-IT2, NECTIN1, NEUROG3, NFASC, NGB, NOL10, NOP14-AS1, NOX3, NPHS1, NPHS2, NPVF,
NR2C2, NXF1, ONECUT1, OR1A1, OR7C1, OR7E156P, OR7E87P, ORC2, OTUD7B, PACS1, PAFAH1B1, PAPOLB, PAX8, PCDHB17P, PCGF1, PDE12, PEX16, PGS1, PHAF1, PHEX, PIAS1, PITX2, PLA2G10, PLAAT2, PLSCR2,
PPARA, PPIB, PPP2R1A, PPP4R4, PRDM10, PREX2, PRICKLE3, PRKCE, PSG11, PTPN21, PWAR5, RAB33A, RABEP1, RABEPK, RAD51B, RAP2B, RARS2, RASAL2, RBMS2, RBPJL, RENBP, RFPL3, RGSL1, RHO, RIN3,
RNASE2, RNGTT, ROS1, RPS6, RSPH6A, SAP130, SEC24B, SEMA3D, SERTAD3, SETD4, SGCA, SH3YL1, SIGLEC8, SIRT3, SLC13A1, SLC22A17, SLC25A30, SLC26A1, SLC35A3, SLC5A12, SLC7A2, SLIT1, SMR3B, SORCS3, SOX1,
SPAG8, SPATA31C2, SRD5A2, SSTR3, TBL1Y, TBX1, TBX2, TCF20, TCL6, TGIF2, THAP9, TMEM156, TMEM177, TMOD2, TNNI3K, TNNT3, TNPO2, TRABD, TRIM15, TRPC6, TTTY14, TUBAL3, UCP3, UPK2, URB1,
UST, VPS11, WDR45B, WFDC8, WWC1, XPNPEP3, YBX3, YIPF1, YY1AP1, YY2, ZBTB18, ZC3H14, ZFAND3, ZMAT5, ZMYM6, ZNF214, ZNF280B, ZNF480, ZNF557, ZNF614, ZNF696, ZNF764, ZNF79, ZNRF4, ZP2

Down-regulated or lower (300):
ACR, ADAM15, ADH7, ADIPOR2, AGFG1, AKR7A3, ALG8, AMMECR1, AOC4P, AP5M1, APBB1, ARAP1, ARF5, ASAP3, ASPH, ATP5F1D, ATP5ME, ATP5PD, ATP6V0A2, ATXN2L, B3GALT4, B3GNT4, B4GALT2, B4GALT7, BABAM1,
BCKDHA, BCL9, BCORL1, BEAN1, BRIX1, BTN3A2, BUB1, C2CD2L, C2orf72, C3orf36, CACNB3, CALD1, CANT1, CATSPERZ, CCNL2, CCR5, CCSER2, CCT5, CDC25A, CDC42EP2, CDK5, CERS2, CHD4, CHP2, CLASP1,
CLDN6, CLEC4E, CLSTN1, CNOT1, CNTNAP1, COL7A1, COPS8, COQ7, CRYBB2P1, CSAD, CTRL, CWC25, CYLC1, CYLC2, CYP2A7, CYTH1, DDX42, DEPDC5, DLX4, DMRT1, DPF2, DPY19L4, DZANK1, EDEM1, EDRF1,
EFNB1, ELAC2, ELF2, ELOVL1, EMC1, EPB41L4B, EPHB4, ESPL1, ESRRA, FABP4, FAM163A, FAM3A, FCGRT, FHOD1, FNDC8, FRAT1, FRS3, FURIN, FUT3, GABPB1-IT1, GALNT2, GCGR, GMCL1, GOLGA2, GON4L,
GORASP2, GPR31, GPSM2, GRIK3, GRIP2, GSK3A, GTF2IRD1, GTF3C1, H2AC14, H3-4, HDAC4, HERC2P3, HFE, HIPK3, HSPG2, HTR1D, HTR6, IARS2, IGF1R, ING4, IP6K1, KCNA4, KCNK7, KCTD2, KDM4D,
KIF5C, KREMEN2, KRT33A, KRT37, KRTAP5-9, KSR1, LARGE1, LDLR, LDLRAD4, LECT2, LOC100129250, LOC399491, LOC441601, LRRC31, LTB4R, LYPLA1, LYPLA2P1, MAIP1, MAP3K6, MAPRE3, MARCHF6, MCUB, MKS1, MLH1, MMP24,
MOSPD3, MRPL35, MTARC2, MUL1, MVD, MYO1B, MYO9A, NAA11, NAA80, NAGPA, NBEA, NDE1, NDN, NDRG3, NDST4, NDUFA10, NDUFAB1, NDUFB6, NECAB3, NECAP2, NIPBL, NKTR, NMT2, NOS3, NT5C,
NTHL1, NUBP2, NUDT1, OSBPL10, OSMR, OTUB1, PABPN1, PADI3, PAK6, PARN, PATJ, PFKFB4, PGAP3, PGK2, PHF20L1, PHF7, PHLDB1, PIERCE1, PIGC, PIGQ, PISD, PLA2G3, PLCE1, POLL, POU3F1,
POU4F1, PPDPF, PPP2R5B, PPP4C, PRKACG, PRO2012, PROZ, PRPS1L1, PRRC1, PRSS21, PSMB1, PUS7, RABEP2, RABL3, RALGAPB, RBM10, RBM4B, RBM5, RECQL4, RELN, RFX7, RGCC, RGP1, RHPN1-AS1, RMND5B,
RND2, RNF126P1, RPL13P5, RPS14, RRH, RRM2, RSPH14, RUFY2, SART3, SCAP, SCARB1, SCNN1A, SCP2, SDHC, SEC14L2, SEL1L, SEMA4G, SETD2, SH2B1, SH3BP4, SLC25A38, SLC33A1, SLC35E2B, SLC38A12, SLC4A1,
SLC52A2, SMPD1, SNAP25, SNTB2, SNX10, SPTBN4, STAM, STK11, SUOX, SYCP2, SYNGR1, SYT1, TAFAZZIN, TBC1D19, TERF2IP, THOC5, TMEM121, TMEM254, TNFAIP6, TNFRSF25, TNKS, TOPORS, TRH, TRIM9, TRPC7,
TTI2, TUT4, TXNDC9, UBE2D2, UBQLN3, UFL1, UMPS, URI1, VPS13B, VPS9D1, WDR45, WWOX, XPO7, YBX2, ZBTB1, ZBTB40, ZFTA, ZMPSTE24, ZMYND8, ZNF3, ZNF384, ZNF507, ZNF609, ZNF654, ZPBP
